Gene set: Dystonias forms combined monogenic isolated, PMC5237827 (Table1)
Species: Homo sapiens
Database: Enrichr library Table Mining of CRISPR Studies
Study: PMC5237827
Set type: hits from tables of published CRISPR screens

Genes (14):
THAP1, PRRT2, MR1, GNAL, SLC2A1, PRKRA, CIZ1, HACL1, TUBB4A, CACNA1B, ATP1A3, COL6A3, KCTD17, TAF1
